Gene set: Tfiih Cdk7 Transcription-Associated Modification GSE100040 1
Species: Homo sapiens
Database: Enrichr library RNAseq Automatic GEO Signatures Human
Study: GSE100040
Set type: genes differentially expressed between conditions of a GEO RNA-seq study

Up-regulated or higher (250):
ABHD11, ADGRF1, AFG2A, AGFG2, ALDH1A3, APOBEC3B, AQP3, ARHGAP18, ASNS, ATP1B1, ATP8B1, AURKB, BZW2, C19orf48P, CALB2, CASP4, CCNA2, CD68, CDC25A, CDC27P1, CDC27P3, CDC45, CDCA7, CDT1, CENPH,
CENPN, CHAF1A, CHAF1B, CHEK1, CLSPN, COQ2, CSE1L, CTPS1, CYP24A1, CYP4F11, DBP, DCAF1, DDIT4, DHFR, DHX9, DSC3, DSCC1, DTL, DUT, E2F1, E2F2, E2F7, ECPAS, EHF, ENO2,
ERVMER34-1, ESRP1, EXO1, F3, FANCA, FANCD2, FGFBP1, FHAD1, GABRP, GALNT14, GALNT3, GGCT, GINS1, GINS2, GINS4, GMNN, GRHL2, H1-2, H1-4, H2AC11, H2AC12, H2AC13, H2AC14, H2AC17, H2AC20,
H2AC21, H2AC4, H2AC7, H2AZ1, H2BC11, H2BC12L, H2BC13, H2BC14, H2BC15, H2BC17, H2BC18, H2BC26, H2BC4, H2BC7, H3C1, H3C10, H3C12, H3C13, H3C2, H4C1, H4C11, H4C14, H4C3, H4C4, H4C8,
HBA2, HBG2, HCFC1, HDAC2, HELLS, HMGB2, HMGN2, HNRNPA1, HNRNPA2B1, HNRNPA3, HNRNPD, HNRNPDL, HNRNPH3, HNRNPM, HSPD1, IDH3A, IFFO2, ING3, INPP5B, IPO5, KIF11, KLF7, KRT15, KRT80, LANCL2,
LCN2, LMNB1, LPAR3, LRP1B, LRRCC1, LYAR, MACC1, MAL2, MAP1B, MARCKS, MB21D2, MCM10, MCM2, MCM3, MCM4, MCM5, MCM6, MCM7, MCMBP, MEIOSIN, MGLL, MIS18A, MMP14, MPP1, MRPL48,
MT1E, MT2A, MTHFD1, MTIF2, MTMR11, MYBL2, MYC, MYEOV, NCAPD2, NCAPH, NDC1, NDC80, NEIL3, NFIB, NME1, NMT2, NOM1, NOP56, NSFL1C, NUCKS1, NUCLEOLIN, NUDT15, NUP85, OR51B4, ORC1,
PABPC4, PAICS, PCLAF, PCNA, PDP1, PEG10, PFAS, PLSCR1, PMPCB, POLA1, POLE, POLR1E, POLR3B, PRIM1, PRIM2, PRPS1, PRPS2, PTMA, PTS, RAB26, RABGGTB, RAD51, RAD51AP1, RBMS2, RBMX,
RFC2, RFC4, RFC5, RND3, RP11-467M13.3, RP11-673C5.1, RPL22L1, RRM1, RRM2, RUMY1, S100A4, SAMD1, SARS2, SCGB3A2, SCNN1A, SERPING1, SLC15A1, SLC1A3, SLC30A1, SMC1A, SNCG, SNRNP200, SNRNP48, SNRPA, SREBF1,
SRRT, SRSF1, SRSF3, SSRP1, STING1, STK39, TC2N, TENM3, TFAP2A, THBS1, TICRR, TIMELESS, TK1, TOP2A, TRIM28, TRIP13, TTC31, TYMS, WDR76, WNT7A, ZNF367, ZNF488, ZNF608, ZNF704, ZWINT

Down-regulated or lower (250):
OLFML2A, TBC1D8, CPM, ALB, ID2, GPRASP2, ICAM1, UNC79, PEAK1, ENDOD1, HBEGF, AREG, WNT9A, FUT3, MDGA1, TMEM38A, GRIK2, PTPN12, EPHX4, CRAT, ARL4A, BICD1, VCAN, H2BC6, SERPINI1,
IFNWP19, SATB1, ZFP36L1, DENND5B, IFNA1, DMGDH, CUBN, SEMA3A, NBEA, THRB, CPNE8, H4C9, ZNF804A, ARHGAP12, LEPR, CTSK, VIM, SERPINB8, HAS3, KIAA0040, SAMD3, ZNF266, ANKEF1, DUSP4, WDR72,
RYR1, PWWP3B, SDCBP, SPATA18, RPE65, HTR7, MLPH, TNFSF4, SLC45A1, PIK3AP1, MSRB3, PJA1, TNS4, RHOU, NTSR1, TNFSF13B, GLIS3, CORO2B, DPEP1, INPP1, CNTNAP3P2, SATB2, FAM110C, CSRNP2, DNMBP,
APOLD1, SMPDL3A, ANTXR2, WLS, SLC12A6, CFAP70, SAMD5, HS3ST3B1, NT5E, RAB3B, BCL2L11, RP11-96C23.11, CNTNAP3B, ZNF502, PSKH1, COL4A6, SMIM14, PRAG1, SBSN, DNER, ZNF83, PDLIM5, ROCK1P1, TMEM200A, TMEM158,
SUPT5H, FOSL2, PALLD, SPOCK3, SGK1, ZEB1, HYAL3, STIM2, PLEKHA6, RPL17-C18orf32, NECTIN3, TNNT2, CRK, CD33, RGS6, COL7A1, TMEM150C, DOCK3, SH2B3, ZNF518B, SIPA1L2, CRY1, SGCB, ADAM19, AHNAK2,
ONECUT3, SLC1A1, SYNPO2, RSPH3, BMERB1, FAM184A, NRP1, EHBP1, IGF2BP3, ARHGAP31, PDE7B, GPAT3, LIPH, ANKH, ENC1, MSX2, ZNF136, FBXL17, OPN3, ARFRP1, OSTM1, TNFRSF10D, FBXO36, DUSP6, THSD1,
CCDC92, MOXD1, HTR1D, LVRN, SERINC1, ANXA10, ATP10D, BMS1P3, MAGI1, ETV1, ST3GAL6, PSG6, ACSL5, FUT5, SLC66A1LP, EFNB2, MYH15, ARSD, PHC2, HIPK3, GREB1L, GJB2, TBC1D19, ZNF91, TANK,
ZNF845, FOXD4L6, BMP2, RAB22A, ABCC3, ZNF426, DISP1, ITPRIP, PDE2A, DCBLD2, RUNX1, RIPK1, ZNF222, SLC40A1, CDKN2B, PROS1, AADACL2, ITGA2, RNF128, BP-21201H5.1, DRD1, JAG1, ANKIB1, CFAP43, ARHGEF4,
RNFT1, FOXC1, PSG1, ZCCHC24, ZNF211, TAF13, VWA3A, NIPAL4, STN1, FOXP2, PKIB, SASH1, ZNF134, SLIT2, SLC35E2B, GULP1, SEMA3C, JARID2, POU6F1, RNF43, ELK3, SLC9A1, TSPAN5, C3, IFNE,
COL4A5, FCGBP, TMEM132B, PLEK2, MUC12, PPARA, ALCAM, DNAH10, CCDC68, ACAP1, ABCC6P2, FUT8, NHSL1, RAB27B, SAMD9, TMEM170B, CPEB2, CDCP1, KDM7A, PDLIM3, TSPAN2, CDC42EP3, BMPR2, TRAF1, THSD4
